# CPC006 WSUDLCL2 6H-vx-680-10.0

Organism: Homo sapiens
Source: Enrichr library LINCS L1000 Chem Pert
Set type: genes differentially expressed after treatment with a drug or compound
Resource: https://clue.io/

Up-regulated or higher (48):
- CEP104 (centrosomal protein 104)
- BEX4 (brain expressed X-linked 4)
- ACOX1 (acyl-CoA oxidase 1)
- CD33 (CD33 molecule)
- CEP135 (centrosomal protein 135)
- ZNF91 (zinc finger protein 91)
- DAPK1 (death associated protein kinase 1)
- BRD3OS (BRD3 opposite strand)
- ANKRD12 (ankyrin repeat domain 12)
- IL27RA (interleukin 27 receptor subunit alpha)
- BCL7C (BAF chromatin remodeling complex subunit BCL7C)
- SOX4 (SRY-box transcription factor 4)
- CEP97 (centrosomal protein 97)
- ARHGAP28 (Rho GTPase activating protein 28)
- NRSN2 (neurensin 2)
- ATP4B (ATPase H+/K+ transporting subunit beta)
- DNAJC9 (DnaJ heat shock protein family (Hsp40) member C9)
- CLOCK (clock circadian regulator)
- GRK4 (G protein-coupled receptor kinase 4)
- CH25H (cholesterol 25-hydroxylase)
- BCL6 (BCL6 transcription repressor)
- ADCY2 (adenylate cyclase 2)
- KIRREL1 (kirre like nephrin family adhesion molecule 1)
- IMPDH1 (inosine monophosphate dehydrogenase 1)
- DR1 (down-regulator of transcription 1)
- NRTN (neurturin)
- ARFIP2 (ARF interacting protein 2)
- ODR4 (odr-4 GPCR localization factor homolog)
- NPRL3 (NPR3 like, GATOR1 complex subunit)
- BMP15 (bone morphogenetic protein 15)
- CD6 (CD6 molecule)
- MTMR7 (myotubularin related protein 7)
- MEIS3P1 (Meis homeobox 3 pseudogene 1)
- CASKIN2 (CASK interacting protein 2)
- MPP3 (MAGUK p55 scaffold protein 3)
- ISG15 (ISG15 ubiquitin like modifier)
- CGREF1 (cell growth regulator with EF-hand domain 1)
- ZNF83 (zinc finger protein 83)
- INKA2 (inka box actin regulator 2)
- DYRK2 (dual specificity tyrosine phosphorylation regulated kinase 2)
- EDA (ectodysplasin A)
- ZNF821 (zinc finger protein 821)
- KIF18B (kinesin family member 18B)
- P4HA2 (prolyl 4-hydroxylase subunit alpha 2)
- CCND2 (cyclin D2)
- MAP2K2 (mitogen-activated protein kinase kinase 2)
- TSPOAP1 (TSPO associated protein 1)
- RFC5 (replication factor C subunit 5)

Down-regulated or lower (82):
AAK1 ALDOAP2 ALPG ALX3 AMPD1 AMPD2 ANO2 APMAP APOBR ARPC2 ATP6V0E2 AVEN BABAM2 BMP7 CA4 CACNB1 CD63 CD7 CDC14B CDC23 CDC42 CEP290 CLCNKB COL4A3 DAG1
DCLRE1C DNAH9 DNAI2 DNTTIP2 ECPAS EIF1AX EIF2S2 EIF4B ENPP1 FMO2 GAR1 GNRHR GUF1 HDAC6 HEY1 HLA-DRA IL16 IL17RC INHBA JADE2 KIAA0319L LIMCH1 LINC00472 MACF1 MACROH2A1
MFNG MUC3A MYCBP2 PIH1D1 PIK3C3 POLR1HASP PPP1R13L PRLH RAB11FIP2 SMNDC1 STX1A TADA3 TBC1D31 THAP12 TMEM132A TMEM230 TRPM3 YWHAE ZNF787 ZNF839 ZNF84 ZNF93 ZNHIT1 ZNHIT3 ZNRF4
ZP2 ZPBP ZRSR2 ZSCAN12 ZSCAN16 ZYX ZZEF1
